Organism: Homo sapiens
Source: Harmonizome dataset Tahoe Therapeutics Tahoe 100M Perturbation Atlas
Set type: drug perturbation
Association: gene-drug perturbation associations by differential expression of gene following drug perturbation
Measurement: gene expression by RNA-seq

Increased expression (100):
- EEF2 (eukaryotic translation elongation factor 2)
- EEF1G (eukaryotic translation elongation factor 1 gamma)
- NFAT5 (nuclear factor of activated T cells 5)
- HERC4 (HECT and RLD domain containing E3 ubiquitin protein ligase 4)
- WNK1 (WNK lysine deficient protein kinase 1)
- GFPT1 (glutamine--fructose-6-phosphate transaminase 1)
- CCNL1 (cyclin L1)
- PPP6R3 (protein phosphatase 6 regulatory subunit 3)
- INTS6 (integrator complex subunit 6)
- ATP1B3 (ATPase Na+/K+ transporting subunit beta 3)
- TRIO (trio Rho guanine nucleotide exchange factor)
- ZC3HAV1 (zinc finger CCCH-type containing, antiviral 1)
- GPHN (gephyrin)
- KPNA4 (karyopherin subunit alpha 4)
- OGT (O-linked N-acetylglucosamine (GlcNAc) transferase)
- NUFIP2 (nuclear FMR1 interacting protein 2)
- ARID1A (AT-rich interaction domain 1A)
- COPA (coat protein complex I subunit alpha)
- MARCHF4 (membrane associated ring-CH-type finger 4)
- KHDC4 (KH domain containing 4, pre-mRNA splicing factor)
- CAMTA1 (calmodulin binding transcription activator 1)
- PHF3 (PHD finger protein 3)
- SLC38A2 (solute carrier family 38 member 2)
- ATF6 (activating transcription factor 6)
- MON2 (MON2 regulator of endosome-to-Golgi trafficking)
- HIVEP2 (HIVEP zinc finger 2)
- CLTC (clathrin heavy chain)
- UBR4 (ubiquitin protein ligase E3 component n-recognin 4)
- TMEM41B (transmembrane protein 41B)
- CUL3 (cullin 3)
- ANKRD17 (ankyrin repeat domain 17)
- EIF2AK3 (eukaryotic translation initiation factor 2 alpha kinase 3)
- WAC (WW domain containing adaptor with coiled-coil)
- CNOT1 (CCR4-NOT transcription complex subunit 1)
- TM4SF1 (transmembrane 4 L six family member 1)
- HSPA8 (heat shock protein family A (Hsp70) member 8)
- YARS1 (tyrosyl-tRNA synthetase 1)
- CAPRIN2 (caprin family member 2)
- HSPA5 (heat shock protein family A (Hsp70) member 5)
- SRSF6 (serine and arginine rich splicing factor 6)
- ATP11A (ATPase phospholipid transporting 11A)
- ZSWIM6 (zinc finger SWIM-type containing 6)
- MEF2D (myocyte enhancer factor 2D)
- RB1CC1 (RB1 inducible coiled-coil 1)
- USP22 (ubiquitin specific peptidase 22)
- PREPL (prolyl endopeptidase like)
- REL (REL proto-oncogene, NF-kB subunit)
- WDR26 (WD repeat domain 26)
- HOMER1 (homer scaffold protein 1)
- AEBP2 (AE binding protein 2)
- PER1 (period circadian regulator 1)
- SPRED2 (sprouty related EVH1 domain containing 2)
- RYK (receptor like tyrosine kinase)
- AGO2 (argonaute RISC catalytic component 2)
- ELL2 (elongation factor for RNA polymerase II 2)
- HSPH1 (heat shock protein family H (Hsp110) member 1)
- NACA (nascent polypeptide associated complex subunit alpha)
- STIP1 (stress induced phosphoprotein 1)
- USP15 (ubiquitin specific peptidase 15)
- DSCAM (DS cell adhesion molecule)
- RBM33 (RNA binding motif protein 33)
- NFE2L2 (NFE2 like bZIP transcription factor 2)
- PTP4A1 (protein tyrosine phosphatase 4A1)
- BRD2 (bromodomain containing 2)
- SPAG9 (sperm associated antigen 9)
- KCMF1 (potassium channel modulatory factor 1)
- TTC3 (tetratricopeptide repeat domain 3)
- SEC31A (SEC31 homolog A, COPII component)
- CAMKMT (calmodulin-lysine N-methyltransferase)
- GOLGA8A (golgin A8 family member A)
- RAB1A (RAB1A, member RAS oncogene family)
- SLC39A9 (solute carrier family 39 member 9)
- P4HB (prolyl 4-hydroxylase subunit beta)
- SFPQ (splicing factor proline and glutamine rich)
- FUS (FUS DNA/RNA binding protein)
- VPS13B (vacuolar protein sorting 13 homolog B)
- TMED2 (transmembrane p24 trafficking protein 2)
- RAB7A (RAB7A, member RAS oncogene family)
- SESN2 (sestrin 2)
- WNT2B (Wnt family member 2B)
- PCLO (piccolo presynaptic cytomatrix protein)
- SPTAN1 (spectrin alpha, non-erythrocytic 1)
- UBQLN1 (ubiquilin 1)
- CALU (calumenin)
- ARIH1 (ariadne RBR E3 ubiquitin protein ligase 1)
- ATXN2L (ataxin 2 like)
- ANO6 (anoctamin 6)
- PGK1 (phosphoglycerate kinase 1)
- ZNF800 (zinc finger protein 800)
- SNAP25 (synaptosome associated protein 25)
- MAT2A (methionine adenosyltransferase 2A)
- TNFRSF10D (TNF receptor superfamily member 10d)
- ZNF638 (zinc finger protein 638)
- MYO6 (myosin VI)
- FNIP1 (folliculin interacting protein 1)
- PLEC (plectin)
- FLNA (filamin A)
- PPP3R1 (protein phosphatase 3 regulatory subunit B, alpha)
- CEP95 (centrosomal protein 95)
- TMEM39A (transmembrane protein 39A)

Decreased expression (100):
- AKAP12 (A-kinase anchoring protein 12)
- TMSB10 (thymosin beta 10)
- PTMA (prothymosin alpha)
- VIM (vimentin)
- GAPDH (glyceraldehyde-3-phosphate dehydrogenase)
- HSP90AB1 (heat shock protein 90 alpha family class B member 1)
- ITPR2 (inositol 1,4,5-trisphosphate receptor type 2)
- YBX3 (Y-box binding protein 3)
- RPS3 (ribosomal protein S3)
- THSD4 (thrombospondin type 1 domain containing 4)
- IFI6 (interferon alpha inducible protein 6)
- POTEF (POTE ankyrin domain family member F)
- KTN1 (kinectin 1)
- RPS8 (ribosomal protein S8)
- TANC2 (tetratricopeptide repeat, ankyrin repeat and coiled-coil containing 2)
- GRAMD1B (GRAM domain containing 1B)
- TPI1 (triosephosphate isomerase 1)
- TPM3 (tropomyosin 3)
- TPM4 (tropomyosin 4)
- BASP1 (brain abundant membrane attached signal protein 1)
- FTL (ferritin light chain)
- MTHFD1L (methylenetetrahydrofolate dehydrogenase (NADP+ dependent) 1 like)
- HLA-B (major histocompatibility complex, class I, B)
- RPS12 (ribosomal protein S12)
- STAT1 (signal transducer and activator of transcription 1)
- KDM2A (lysine demethylase 2A)
- EIF2AK2 (eukaryotic translation initiation factor 2 alpha kinase 2)
- RPLP1 (ribosomal protein lateral stalk subunit P1)
- RPS21 (ribosomal protein S21)
- PTMS (parathymosin)
- NCOA7 (nuclear receptor coactivator 7)
- PARP14 (poly(ADP-ribose) polymerase family member 14)
- PFN1 (profilin 1)
- YBX1 (Y-box binding protein 1)
- LOC102724023 (glutamine amidotransferase class 1 domain containing 3B)
- PITPNC1 (phosphatidylinositol transfer protein cytoplasmic 1)
- MT2A (metallothionein 2A)
- RYR3 (ryanodine receptor 3)
- CCT4 (chaperonin containing TCP1 subunit 4)
- RERE (arginine-glutamic acid dipeptide repeats)
- PHLDB2 (pleckstrin homology like domain family B member 2)
- RPS19 (ribosomal protein S19)
- RPL26 (ribosomal protein L26)
- RPL31 (ribosomal protein L31)
- CALM2 (calmodulin 2)
- CENPF (centromere protein F)
- RPL32 (ribosomal protein L32)
- AFF3 (ALF transcription elongation factor 3)
- ITSN1 (intersectin 1)
- HDGF (heparin binding growth factor)
- NAP1L1 (nucleosome assembly protein 1 like 1)
- RPS6 (ribosomal protein S6)
- SLC2A3 (solute carrier family 2 member 3)
- TOP2A (DNA topoisomerase II alpha)
- MARCKS (myristoylated alanine rich protein kinase C substrate)
- ERRFI1 (ERBB receptor feedback inhibitor 1)
- IMMP2L (inner mitochondrial membrane peptidase subunit 2)
- RPL37 (ribosomal protein L37)
- PNPT1 (polyribonucleotide nucleotidyltransferase 1)
- SSH2 (slingshot protein phosphatase 2)
- RPL19 (ribosomal protein L19)
- ANP32E (acidic nuclear phosphoprotein 32 family member E)
- ZMYND8 (zinc finger MYND-type containing 8)
- ASH1L (ASH1 like histone lysine methyltransferase)
- RPS27 (ribosomal protein S27)
- RPS17 (ribosomal protein S17)
- RPL12 (ribosomal protein L12)
- LRRFIP1 (LRR binding FLII interacting protein 1)
- SET (SET nuclear proto-oncogene)
- CBX3 (chromobox 3)
- RPL8 (ribosomal protein L8)
- ENO1 (enolase 1)
- RPL37A (ribosomal protein L37a)
- PTK2 (protein tyrosine kinase 2)
- NUCKS1 (nuclear casein kinase and cyclin dependent kinase substrate 1)
- EIF4A1 (eukaryotic translation initiation factor 4A1)
- FNDC3B (fibronectin type III domain containing 3B)
- RPL35A (ribosomal protein L35a)
- KPNB1 (karyopherin subunit beta 1)
- OSMR (oncostatin M receptor)
- LATS2 (large tumor suppressor kinase 2)
- YWHAB (tyrosine 3-monooxygenase/tryptophan 5-monooxygenase activation protein beta)
- RBM25 (RNA binding motif protein 25)
- RIMS2 (regulating synaptic membrane exocytosis 2)
- ERO1A (endoplasmic reticulum oxidoreductase 1 alpha)
- TPM2 (tropomyosin 2)
- BSG (basigin (Ok blood group))
- CUX1 (cut like homeobox 1)
- RASSF8 (Ras association domain family member 8)
- MCL1 (MCL1 apoptosis regulator, BCL2 family member)
- AHNAK (AHNAK nucleoprotein)
- ITGA2 (integrin subunit alpha 2)
- BBX (BBX high mobility group box domain containing)
- HMGA2 (high mobility group AT-hook 2)
- EGR1 (early growth response 1)
- TAX1BP1 (Tax1 binding protein 1)
- S100A10 (S100 calcium binding protein A10)
- MAP4 (microtubule associated protein 4)
- RPS4X (ribosomal protein S4 X-linked)
- S100A11 (S100 calcium binding protein A11)

Gene set: OTS514_NCI-H23
OTS514 perturbation in NCI-H23 cell line (Tahoe Therapeutics)
